Set: Hox Abdominal-B Developing Kidney GSE90816 2
Species: Mus musculus
Database: Enrichr library RNAseq Automatic GEO Signatures Mouse
Study: GSE90816
Set type: genes differentially expressed between conditions of a GEO RNA-seq study

Up-regulated or higher (250):
Btbd9, Zfp652, Ovgp1, Rpl10, Hsd3b9, Pcnx3, Zim1, Wnt5b, Gm14150, Galnt6, Tmtc1, Sned1, Dynlt1-ps1, Col5a1, Prss35, Cd74, Hivep1, Cul7, Trio, Pik3c2b, Mtcl2, Ntn1, Crtac1, GM26602, Pnpla3,
Kif26a, Klf13, Phactr1, Sec22c, Vwf, Ece1, Dnah8, Gramd4, Ttyh3, Ssh1, Dagla, Mmrn1, Myocd, Adamts2, Plxnb1, Mafg, Abcc10, Elfn2, Nptxr, Slc7a11, Bmp6, Spen, Gm28437, Daam2, Gm14303,
Mical3, Aars2, Gm12091, Ehbp1l1, Phlpp2, Mafa, Akap12, Adcy6, Foxd1, Gm10076, Glcci1, Lrsam1, Ccl21a, Prickle1, Fggy, Ppm1h, Ptch2, Plekha4, Ntrk3, Ppargc1b, Lrrc32, Mxra8, Col16a1, Dlc1, Pcnx1,
Ptch1, Kmt2b, H2-D1, Myo9b, Adamtsl4, Crtc1, Cilp, Cbx6, Tgm2, Rai1, Dcn, Ice1, Slc7a8, Ptpn14, CR974586.6, Thsd4, Cramp1, Gm8399, Col8a2, Acvrl1, Zbtb7a, Shisa9, Golm1, Cacna1h, Agap1,
Acvr2b, Ptpru, Zfp251, Gan, Traf3, Nlgn2, Gm15264, Zbed6, Rreb1, Igf2bp1, Fbf1, Loxl2, Cma1, Gm6594, Matn2, Rab43, Rtl1, Dennd1a, C1qtnf3, Snrk, Shank1, Crtam, Eml2, Amotl1, Nrp2,
Cacna1c, Col3a1, Boc, Efcc1, Zxda, Dot1l, Cacna1g, Megf8, Shroom3, Tgfbr3, Abl2, Ehd3, Adcy2, Tmem245, Amer1, Gm26566, Tet3, Cxcl12, Tram2, Med13l, Mfhas1, Mcc, Col6a2, Adgra2, Arhgap23,
Rapgef1, Speg, Maml3, Bcl2l2, Postn, Syt13, Tspan18, Nell2, Twist2, Sh3pxd2b, Map1a, Dab2ip, Spata13, Zfp512b, Prrc2b, Lmtk2, Pop4, Dip2b, Bahcc1, Lum, Gabpb2, Mapkbp1, Plxnc1, Rec8, Gm4202,
Ppp1r12b, Zcchc14, Rgs7, Lifr, Zbtb47, Zfp395, Col6a1, Plec, Elf4, Drc2, Crocc, Gm9830, Gbgt1, Zfc3h1, Gm5526, Ksr1, Cdhr1, Sipa1l2, Rnf169, Tacr3, Cyb5r3, Nphs1, Cep170b, Nol4l, Col27a1,
Adcyap1r1, Per1, Mgat5, Rhbdl3, Rbsn, Skic2, Cpa3, Lgi2, Klf7, Castor2, Ppp1r3b, Chd2, Sh3pxd2a, Ppp1r16a, Irgq, Eml1, Ptchd1, Creb3l1, Zfta, Gm9761, Kdm6b, Rpl30, Nktr, Eng, Adamts14,
Grik5, Wdr90, Slc6a6, Rgp1, Hoxc5, Smoc2, Tnrc18, Dact2, Zbtb34, Hdac4, Mtcl1, Syngap1, Col5a2, Srcap, Gm5620, Pdzd2, Cybrd1, Dlk1, Gm7293, Nfic, Grik3, Gask1a, Tmt1a2, Arap1, Mvb12b

Down-regulated or lower (250):
1600014C10Rik, 2210408I21Rik, 4921524J17Rik, 9330132A10Rik, Aasdhppt, Actr10, Actr3, Akr1b1, Ammecr1, Anapc10, Ap3s1, Apoo, Arf4, Arl1, Arl6ip6, Arsk, Atg5, Atp5mg, Atp6v0d2, Atp6v0e, Atp6v1g3, Bcl10, Bet1, Bmi1, Bpnt2,
C1d, Caap1, Cacybp, Calcrl, Calm2, Carnmt1, Cav2, Cbfb, Ccnc, Cd9, Cdkn1b, Cetn3, Cfl2, Cggbp1, Chm, Chmp2b, Chmp5, Chordc1, Cisd2, Cisd3, Cmpk1, Cnih1, Cnot7, Cops2, Cox16,
Cwc15, Dach1, Dcun1d1, Dek, Dkk1, Dnajb6, Dnajb9, Dr1, Dstn, Ect2, Ednrb, Eef1e1, Eid1, Eif1a, Eif1ax, Eif2s2, Eif3j2, Eif4e, Eloc, Erhrt-ps, F2r, Fcgbp, Fmr1, Fundc1, Fyttd1,
Ggh, Gimap4, Cycs, Gm10123, Gm10709, GM10800, GM11518, Gm12191, Gm15610, Gm17383, Gm45062, Gm6710, Gm7353, Gmfg, Gng10, Gnpnat1, Golph3, Gulp1, H3f3a, Hif1a, Hmgn2-ps, Hpgd, Idh3a, Ier3ip1, Inpp4b,
Itm2a, Katnbl1, Kbtbd7, Kcnip1, Kitl, Klhl9, Kng2, Kpna2, Kpna4, Krcc1, Lbr, Lims1, Lrch2, Lypla1, Manea, Matr3, Mgst1, Mier1, Mob4, Pfn2, Mrpl15, mt-Nd3, Mzt1, Naa50, Ndufv2,
Negr1, Noazfp, Nptn, Nxt2, Ocm, Paip1, Pcmtd2, Pdcd10, Pdcl, Pdgfd, Pdyn, Phf6, Pianp, Pip4p2, Pno1, Pnp, Pnrc2, Ppp1cb, Ppp1r2, Prrg1, Prss23, Psma3, Psmc6, Ptges3, Ptp4a1,
Qki, Rab18, Rab5a, Rab6a, Ramac, Rap1a, Rap1b, Rap2c, Rchy1, Rergl, Ret, Rexo2, Rnaset2b, Rnf11, Rnf138, Rnf2, Ro60, RP24-364D22.5, Rpap3, Rpl17-ps8, Rpl9-ps7, Rps19, Rps27a-ps3, S100g, Samtor,
Sdc2, Sdcbp, Sdhaf4, Seh1l, Selenof, Septin10, Septin7, Serbp1, Serhl, Serinc1, Sgcg, Sh2d4a, Sh3bgrl, Skp1, Slc4a10, Smim10l1, Smim15, Smndc1, Snrnp27, Sostdc1, Sp3, Sp4, Spryd7, Sptssa, Srsf10,
Srsf3, Srsf3-ps, Ssr4, St13, Stk3, Strap, Styx-ps, Sub1, Sumo2, Syap1, Syncrip, Synj2bp, Sypl1, Tbc1d15, Tbca, Tcea1, Tceal1, Tceal8, Tceal9, Tdg-ps, Tm4sf1, Tmed5, Tmed7, Tmem106c, Tmem123,
Tmem263, Tmem47, Tmx1, Tmx3, Tspan12, Txnl1, Txnl4a, Ube2b, Ube2d3, Ube2g1, Ube2v2, Ubxn8, Vamp3, Vamp7, Vapa, Vbp1, Vma21, Wtap, Yaf2, Ythdf3, Yy2, Zcchc10, Zfand5, Zfand6, Zranb2
